Cnot3 ESCs Knockout GSE84953
Mus musculus, Enrichr library RNA-Seq Disease Gene and Drug Signatures from GEO

Study: GSE84953
Set type: genes differentially expressed between conditions of a GEO RNA-seq study
Resource: http://www.ncbi.nlm.nih.gov/geo/

Up-regulated or higher (498):
Aaas, Aamp, Abcf2, Actb, Actg1, Actn4, Adh5, Adrm1, Ahsa1, Aimp1, Akr1b1, Alad, Alyref, Ankrd17, Anp32b, Anxa2, Anxa7, Ap2m1, Apex1, Arcn1, Arhgef1, Arpp19, Ass1, Atp5f1d, Atp5mc1,
Atp5pb, Atp9a, Atxn10, AU015836, Avpi1, Baiap2, Bclaf1, Bex1, Bex3, Bex4, Brix1, Btf3, Btg2, Cad, Cap1, Capg, Capns1, Capzb, Carhsp1, Cavin1, Ccn1, Ccnb1, Ccnb2, Ccnd3, Ccng1,
Cct2, Cct3, Cct4, Cct5, Cct7, Cct8, Cd81, Cdc20, Cdc34, Cdca8, Cdv3, Cenpt, Cfdp1, Cfl1, Chd4, Ckb, Cks2, Cldn4, Cldn6, Clta, Cnn3, Copz1, Coro1c, Cotl1, Cox8a,
Csrp1, Cstb, Ctc1, Ctnna1, Ctnnb1, Ctsd, Cul4b, Cyc1, Dbi, Dcakd, Dctn2, Ddb1, Ddit4, Ddx27, Ddx39a, Ddx56, Dgka, Dhx16, Dnaja1, Dnajc2, Dnttip2, Drg1, Dstn, Dynll1, Dynlt1b,
Epop, Ebna1bp2, Eef1b2, Eef1d, Eef1g, Ehd1, Eif1, Eif2b4, Eif2d, Eif2s1, Eif2s2, Eif3a, Eif3b, Eif3d, Eif3g, Eif3i, Eif3k, Eif4a1, Eif4a3, Eif4b, Eif4ebp1, Eif4h, Eif5b, Eif6, Elavl1,
Emd, Erf, Esd, Faf1, Fam50a, Fasn, Fau, Fdps, Fem1b, Fip1l1, Fkbp4, Frmd8, Fscn1, Fth1, Tbrg1, Fzr1, G3bp1, Gapdh, Gart, Gdi2, Get3, Glrx3, Rpl15-ps6, Sap18b, Gm10163,
Gm10175, Gm10240, Gm10275, H2-T7, Gm10709, Uba52rt, Gm13370, Gm15427, Gm15500, Rpl35rt, Ahcyl, Rps7-ps3, Gm7536, Gm8355, Gm8797, Gm9794, Gnas, Gnb1, Gnb2, Gng5, Gnl2, Gorasp2, Gpx1, Gpx3, Gpx4,
Gsto1, Gstp1, Gtf2f1, Gtse1, H3f3b, Hat1, Hdac1, Hdgf, Hdgfl2, Hdlbp, Hmox1, Hnrnpa2b1, Hnrnpab, Hnrnpc, Hnrnpf, Hnrnpl, Hnrnpu, Hsp90aa1, Hspa4, Hspa8, Hspb1, Hspe1, Id1, Igf2, Igf2bp1,
Ilf2, Impdh2, Jmjd6, Jpt1, Jund, Jup, Kat7, Kcmf1, Kdm1a, Kif18b, Klhl26, Kpna2, Kpnb1, Krt18, Krt19, Krt8, Lars2, Lasp1, Leo1, Lgals1, Limk2, Llgl2, Lmna, Lrrc59, Map4,
Map4k4, Marcksl1, Mcl1, Mcm3ap, Mcm7, Mdh2, Mdm2, Mlf2, Morf4l1, Morf4l2, Mrpl45, Mrps26, Msto1, mt-Nd1, Mt1, Mt2, Mvp, Mybbp1a, Myh9, Myo1c, Nherf1, Nhp2, Nmt1, Nolc1, Nop53,
Npm1, Nsfl1c, Nub1, Nucleolin, Nudc, Nxn, Odc1, Pa2g4, Pbld2, Pcbp1, Pcbp2, Pcolce, Pdcd6ip, Pdgfa, Peg10, Perp, Pes1, Pfdn1, Pfdn6, Pfn1, Phb1, Phb2, Phlda3, Pkm, Pkp2,
Plin2, Plk2, Plk3, Pmm1, Pnkd, Poldip3, Polr2a, Polr2b, Polr2e, Ppa1, Ppan, Ppia, Ppig, Ppp1r2, Ppp2ca, Ppp2r1a, Prdx1, Prkar1a, Prmt5, Prpf19, Prpf38a, Prpf6, Prpf8, Prrc1, Psma4,
Psmb1, Psmb2, Psmb3, Psmb4, Psmb6, Psmc2, Psmc3, Psmc4, Psmc5, Psmd12, Psmd2, Psmd4, Psrc1, Ptges3, Ptgr1, Ptp4a3, Ptpn14, Puf60, Rack1, Raly, Ran, Ranbp1, Rangap1, Rars1, Rbbp4,
Rbbp7, Rbm17, Rbm38, Rbm8a, Rcc2, Rec8, Rlim, Rnf187, Rnps1, Rpl10, Rpl10-ps3, Rpl10a, Rpl11, Rpl12, Rpl13, Rpl13a, Rpl14, Rpl15, Rpl17, Rpl18, Rpl18a, Rpl19, Rpl21, Rpl23, Rpl23a-ps3, Rpl23a,
Rpl24, Rpl26, Rpl27, Rpl27-ps3, Rpl27a, Rpl28, Rpl28-ps1, Rpl31, Rpl32, Rpl34, Rpl35a, Rpl36, Rpl36a, Rpl36al, Rpl37, Rpl37rt, Rpl38, Rpl39, Rpl4, Rpl41, Rpl6, Rpl7, Rpl7a, Rpl9, Rplp1,
Rplp2, Rps10, Rps11, Rps12-ps3, Rps12l1, Rps13, Rps14, Rps15, Rps15a, Rps16, Rps17, Rps18, Rps19, Rps20, Rps21, Rps23, Rps23-ps1, Rps24, Rps25, Rps27, Rps27a, Rps27l, Rps27rt, Rps28, Rps29,
Rps3a3, Rps4l, Rps6, Rps6-ps4, Rps6ka1, Rps7, Rps8, Rps9, Rpsa-ps10, Ruvbl2, S100a10, S100a11, S100a6, Sap30bp, Sart1, Sec31a, Serbp1, Serf2, Sfn, Sfr1, Sgta, Sh3bgrl3, Sin3b, Slc25a3, Slc25a39,
Slc25a4, Slc4a11, Smu1, Snap47, Snf8, Snrpd1, Snrpd3, Snx5, Sod1, Sptan1, Sqstm1, Srp54b, Srp68, Ssb, Ssu72, St13, St14, Stip1, Sub1, Supt5, Taf7, Tagln2, Tax1bp1, Tceal9, Tcf25,
Tcf7, Tfap2c, Timm13, Timm23, Tjp2, Tmem72, Tmsb10, Trp53, Tpd52l2, Tpm1, Tpt1, Traf4, Trim28, Trim6, Trp53inp1, Tubb5, Tubb3, Tubb4b, Tubb6, Txnl1, U2af1, U2af2, Uba52, Ubald2, Ubap2,
Ubap2l, Ubb, Ubc, Ube2c, Ube2i, Ube2z, Ube4b, Ubxn1, Uchl1, Umps, Utf1, Utp18, Vcp, Vim, Wdtc1, Xrcc1, Ybx1, Ywhae, Ywhag, Ywhaz, Zmynd8, Zwint

Down-regulated or lower (497):
Jarid2, Bzw2, Diaph1, Gbx2, Pfas, Zic3, Socs2, Lbr, Mtss1, Adipor1, Leprot, Cbx7, Cnot3, Prrc2a, Pgrmc2, Cst3, Gm7336, Epha2, Gm10288, Hexa, Lifr, Nfe2l1, L1td1, Srpra, P4ha1,
Sulf2, Foxo4, Tubb2b, 9430015G10Rik, Pcyt1b, Matr3, Zfp988, Ldha, CAAA01093181, Ssr1, Lin28a, Icam1, Scpep1, Zfp7, Hsp90ab1, Pcbp4, Zfp987, Ergic2, Zfp553, Rpl5, Sqle, Hyou1, Zfp532, Gm10123, Gm20716,
Ostc, Rpl3-ps1, Lima1, Aco2, Aldh2, Gns, Nedd4, mt-Nd3, Hspa5, Pnisr, Uqcr11, Klf2, Gm17131, Msantd2, Ly75, Slc72a1, Lefty1, Ubr5, Stk38, Usf2, mt-Nd6, Slc16a1, Gm10182, Slc9a8, Txnip,
Gm2a, Kcnk5, Sephs2, Ppid, Trh, Atp5f1b, Slc2a3, Canx, Rbm25, Sinhcaf, Ddost, Fbxo15, Sec61a1, Slc38a10, Scd1, Srsf11, Maco1, Ptprf, Fzd5, Srsf2, Mest, Fn1, Zfp600, Rbpms2, Lgr4,
Eef1a1, Slc25a36, Igf2bp2, Cox7a2l, Bcat2, Mdk, Skil, Atp11b, Calu, Piezo1, Nampt, Tyro3, Rarg, Mki67, Ppfia4, Myo10, Tdh, Etnk1, Gm6863, Wdr82, Gabbr1, Pdia4, Tpi1, Manf, Pgrmc1,
Rpl3, Atp1a1, Pdk1, Spcs3, Mtf2, Nop58, Trim71, Sec16a, Pdha1, Hsp90b1, Adarb2, Epha4, Rest, Slc1a5, Pgap1, Hnrnph1, Cep55, Cripto, Nup210, Mybl2, Tmed2, Pfkl, Ddx17, Elovl6, Sms,
Pabpc4, Nectin2, Gm42927, Slc38a2, Fgd1, Arl6ip1, Ptma, Adam19, Abcc4, Atp1b3, Rnf145, Gm14494, E2f1, Ptch1, Megf8, Pgk1-rs7, Usp28, Safb2, Mtdh, Cmtm6, 6820431F20Rik, GM13225, Clstn1, Tmem131, Gm4366,
Fkbp9, Adam23, Stmn1, Tfrc, Nf2, Sdf4, Cbx1, Slc39a14, Jam2, AC152063, Gm21092, Mid1, Gm4631, Mycn, Sun1, Tet1, Uba2, Cds2, Morc1, Stt3b, Glo1, Pdzd4, R3hdm1, Ganab, Igfbp2,
Zfp638, Gm4332, Lman1, Fbxo22, Ankle2, Zfp984, Ndufb5, Mreg, Gigyf1, Zfp992, 2410002F23Rik, Rcn3, Zfp979, Oga, Rpn1, Rbm39, Tdgf1-ps1, Gjc1, Hnrnpdl, Spcs2, Sugp2, Cecr2, Ccdc47, Ccnl2, Sf3b1,
Tns3, Uggt1, Etv5, Rtn4, Wtap, Fxyd6, Scd2, Nr5a2, Gpat4, Nlrp12, H3f3a, Slc7a3, Rplp0, Peg3, Vdac1, Rex2, Ifitm2, Atp6ap2, Tomm20, Cnpy1, Mpdu1, Pdia6, Gdf3, Dhcr24, Tkt,
Cnih1, Deaf1, Cd9, Klf4, Hnrnpd, Zfp981, Nopchap1, Apoe, Mdc1, Ldlr, Bltp2, Aldoa, Phc1, Anp32a, Tasor, Kdm4c, mt-Nd5, Adgrl1, Tnks2, Ftl1, Erdr1x, Aff4, Slc25a5, Ifitm3, Tfdp1,
Acss1, Atp1b1, Zfp106, Snrpn, Huwe1, Actr2, Bnip3, Eif4a2, Scarb2, Rps2, Ppib, Zfp985, Mdm4, Tmeff1, Stmn2, Larp1, Rpl14-ps1, Lsm14b, Adipor2, Ssr2, Eno1b, Msmo1, Enah, Hs6st1, Gm13456,
mt-Nd2, Slc29a1, Ssr3, Manba, GM28048, Slc6a6, Agtrap, Hmgcr, Gpbp1l1, Mov10, Kat6b, Dido1, Spp1, mt-Co2, Trak1, Tm9sf3, Gldc, Ivns1abp, Emb, Usp48, Aplp2, Ubqln4, Chka, mt-Co1, Slc2a1,
Gm8730, Zfp42, Dppa5a, Ccnt2, Arhgap11a, Sox2, Yme1l1, Mif, Tbl2, Taf5l, Ktn1, Rsrp1, Cln5, Csrp2, Rps12, Atf4, Pcnp, Epcam, Fam3c, Degs1, Kank2, Tmbim6, Sall1, Ctsa, mt-Co3,
Tra2a, Bsg, AU018091, Tmem259, Il6st, Ppp1r15b, Lamc1, Slc3a2, Bst2, Csnk2a1, Ankrd10, Anapc5, Gpc3, Dlc1, Rpl10-ps1, Dnmt3l, P4hb, Anp32e, Lamp1, Cdh1, Agrn, Dhx9, Setx, Triml1, Mymx,
Mylpf, Cobl, Snhg11, Nbr1, Cd59b, Slc16a3, Rpn2, Slc7a5, Ptdss2, Smc1a, Top2a, Srebf2, Supt16, Mesd, Vkorc1l1, Nr0b1, Notum, Ogt, Atp6v0c, Zfas1, Slc17a9, Oaz1, Cenpa, Sfrp1, Zfp740,
Clcn6, Ddx5, Itgb1, Pou5f1, Gpi1, Pdia3, Slc20a1, Insig1, Spry4, Cd164, Cmah, Gm28438, Gstp2, Rad21, Parp1, Fzd7, Clcn3, Rrn3, Tpt1-ps3, Tcl1, Slc35f2, Gja1, Baz1b, Myef2, Colgalt1,
mt-Cytb, Ntn1, Hk2, Maz, Ifitm1, Enox1, Zfp710, Cnot1, Pim3, Gm45038, Esrrb, Icosl, M6pr, Upp1, Dock6, Aire, Cemip2, Nacc1, mt-Nd4, Tcerg1, Zfp534, Dgcr2, Gm15459, Aplp1, Prkcsh,
Lefty2, Npc2, mt-Atp6, Xylt2, Tet2, Pgk1, Gm5641, Spg7, Mkrn1, Fgf4, Gpbp1, Nid2, Polr2m, Gm29216, Glul, Zfp57, Atp6-ps, Rdm1, Gm14681, H2az1, Ankrd11, Zfp292, Rps16-ps2, Prdm5, Pfkp,
Hexb, Zbtb44, Hnrnpa1, Rfng, Cyb5r1, Ccni, Hjurp, Cyp51, Kirrel2, Gpa33, Hsd17b12, Eef2, Mbtps1, Soat1, Idh2, Resf1, Tpd52, Mllt6, Itgb7, Zfp980, Alg13, Rps3
